Set: MGS1390 Murine muscle 2d post treatment TLR4 agonist GLA v control PBS treated GSE43373
Species: Mus musculus
Database: Enrichr library SysMyo Muscle Gene Sets
Study: GSE43373
Set type: genes differentially expressed in disease samples or models against controls
Resource: http://sys-myo.rhcloud.com/

Down-regulated or lower (75):
Ccdc124, RP23-370A2.7, Zfp384, Gprc5c, Tmem38a, Hoxd10, Nudt6, Thap12, Pkdcc, Slc38a4, Sypl2, A530017D24Rik, Fbxo9, Ptpmt1, Pwp1, Ric8b, Neu2, Ndufaf4, Hacd1, Golph3, Ptp4a2, Cyp26b1, Gemin7, Ube2d-ps, Timm9,
Pdzrn3, Ppm1l, Trim13, AI464131, Dhx32, Setmar, 2310040G24Rik, Ndufaf6, Smarcd3, Cfap298, Fbxo8, Gm9484, Rab28, Eapp, Fcna, Chd2, Clpx, Hoxd9, Pfdn1, Ifrd2, Ppp3ca, Cav3, Gsdme, Rilpl1, Lrrc39,
Chchd1, Rai2, Tpbgl, Mocs2, Fam53a, Eif2b1, Stoml2, Rpl5, Hoxd8, Agt, Camk2b, Zfp560, Mlf1, Pcgf5, Lgr4, Nphp1, Gm11451, Zdhhc3, Cystm1, Hikeshi, Ube2r2, Yaf2, Popdc2, Ebag9, Pkia
